Organism: Mus musculus (genes given as human orthologs)
Source: Harmonizome dataset RummaGEO Drug Perturbation Signatures
Set type: drug perturbation
Association: gene-drug perturbation associations by differential expression of gene following drug perturbation
Measurement: gene expression by RNA-seq

Increased expression (1395):
AARSD1, ABCA5, ABCB10, ABCC5, ABCD4, ABHD12, ABHD13, ABR, ABT1, ABTB3, ACAN, ACOT13, ACSBG1, ACSL5, ACSL6, ACTL6A, ACTN1, ACTR1A, ADA, ADAM23, ADAMTS4, ADAMTS6, ADAP2, ADAR, ADD2,
ADGRA3, ADGRE5, ADORA1, ADORA2A, ADPRH, ADPRM, ADSS1, AFAP1, AGO4, AGPAT5, AHRR, AIDA, AJUBA, AK6, AKR1E2, AKTIP, ALDH1A3, ALDH1L1, ALG5, ALYREF, AMDHD2, AMER2, AMFR, ANAPC10, ANAPC15,
ANGEL1, ANGPT2, ANK1, ANKRA2, ANKRD1, ANKRD10, ANKRD11, ANKRD37, ANKRD50, ANKS1B, ANKS4B, ANO1, ANO8, ANTXR2, ANXA10, ANXA13, ANXA7, AP1G1, AP1S2, AP3B1, AP3M2, APBB2, APCDD1, APIP, APLP1,
APOB, APOBR, APTX, ARAP3, ARB2A, ARFGEF2, ARHGAP22, ARHGEF18, ARHGEF28, ARHGEF5, ARHGEF7, ARID4B, ARID5A, ARL4C, ARL8A, ARMC10, ARPC2, ARPC5, ARPP19, ARRDC3, ARVCF, ASAH1, ASB13, ASH2L, ATAD5,
ATG10, ATG9B, ATP13A1, ATP13A4, ATP1B3, ATP6AP1, ATP6V0D1, ATP6V0E2, ATP6V1B2, ATXN10, ATXN1L, AVL9, AXL, B3GALNT2, B3GNT3, B4GALT7, BAALC, BANP, BARD1, BASP1, BBS12, BCAR1, BCAR3, BCL2L2, BCL7A,
BDP1, BFSP1, BICD2, BLCAP, BLM, BLOC1S5, BMP1, BNIP2, BOK, BPGM, BRCA2, BRD7, BRD9, BRF2, BRIP1, BRMS1, BTBD3, BTBD7, BTBD8, BTC, BTF3, BTG1, BUB1, C18orf32, C1orf115,
C3AR1, C5orf24, C5orf34, C6orf141, C6orf62, C7orf25, CA5B, CA8, CABP1, CACNB3, CADM1, CAGE1, CALCRL, CAMLG, CAMSAP1, CAMSAP2, CAP1, CAPG, CAPN2, CARHSP1, CARMIL1, CARS1, CASP3, CASP8, CAST,
CAV1, CBFB, CBR4, CCDC122, CCDC127, CCDC181, CCDC25, CCDC34, CCDC50, CCDC66, CCDC9B, CCNB1, CCNG2, CCNJ, CCNJL, CD109, CD1D, CD24, CD276, CD33, CD44, CDC14B, CDC16, CDC25A, CDC42SE1,
CDCA4, CDCA8, CDH17, CDH2, CDH6, CDHR2, CDK13, CDK18, CDK20, CDK4, CDK5RAP2, CDK7, CDKAL1, CDKN1C, CDKN2AIP, CDYL2, CEACAM16, CELA1, CENPC, CENPH, CENPK, CENPL, CENPN, CENPP, CENPU,
CEP128, CEP170, CEP41, CEP70, CEP72, CEP78, CERT1, CETN3, CFAP20, CFAP69, CFAP97, CFDP1, CFLAR, CHD1L, CHIC2, CHML, CHMP1A, CHMP1B, CHMP3, CHN1, CHRNB1, CHSY1, CHSY3, CIAO2B, CIAPIN1,
CIDEC, CIP2A, CKAP2, CKAP5, CKS1B, CKS2, CLCF1, CLDN18, CLDN2, CLDN23, CLDN6, CLDND1, CLIC1, CLMB, CLMP, CLN8, CLPTM1L, CMIP, CMTM3, CMTM4, CMTR2, CNDP2, CNEP1R1, CNIH4, CNKSR2,
CNNM3, CNNM4, CNOT1, CNOT7, CNOT9, CNTNAP5, COL1A1, COL4A1, COL4A2, COL7A1, COMMD2, COPG2, COPRS, CORO2A, COTL1, COX7C, CPE, CPEB1, CPQ, CPSF7, CROCC2, CRYBG1, CSGALNACT1, CSNK2A2, CTCF,
CTNNB1, CTNNBL1, CTSE, CTSL, CTSW, CTTNBP2NL, CTXN1, CUEDC1, CUL4A, CWC27, CXCL16, CXXC4, CYB561A3, CYB561D1, CYB5B, CYLD, CYP39A1, CYREN, CYTH2, DARS2, DBF4, DBN1, DBNDD2, DCPH1, DCTN6,
DCUN1D2, DDI2, DDIT4, DDX19B, DDX28, DDX39A, DDX41, DDX46, DEK, DEPDC1B, DEPDC7, DGAT2, DHPS, DHX38, DHX9, DIPK1A, DISP2, DLGAP1, DLGAP4, DLL1, DMKN, DNAJA2, DNAJB1, DNAJC8, DNASE2,
DNM3, DOCK6, DOCK7, DOCK8, DPEP2, DPYSL3, DRAM2, DRC4, DRG1, DSC2, DSG2, DSPP, DST, DUSP1, DUSP10, DUSP22, DYNC1I2, DYRK3, DZIP1L, DZIP3, E2F3, EDC4, EDN1, EEF1E1, EEPD1,
EFCAB11, EFCAB5, EFNA1, EFNA4, EFNB2, EGFLAM, EGFR, EGLN1, EHF, EIF2B5, EIF4E3, EIF4G1, ELAVL1, ELK3, ELL2, ELMOD2, ELOVL7, EMC8, EMP2, EN1, ENDOD1, EP400, EPB41L4A, EPHA7, EPS8L1,
ERC2, ERCC8, ERI1, ERI2, ERLIN2, ERRFI1, ETAA1, EVL, EVPL, EXO5, EXOC1, EXOC2, EXOC3, EXOC8, EYA2, EZH2, EZR, F2R, FAF2, FAM110C, FAM167A, FAM168B, FAM171A1, FAM193B, FAM32A,
FAM8A1, FARSA, FASTKD3, FAXC, FBLIM1, FBLN1, FBLN2, FBXO31, FBXO48, FBXW9, FCGRT, FCHO1, FCHO2, FEM1B, FER1L5, FERMT1, FEZ2, FGD3, FGF11, FGF2, FHDC1, FHL2, FHL3, FHOD1, FILIP1L,
FKBP5, FKBP7, FLT4, FMNL1, FN1, FNBP1L, FOXF2, FOXQ1, FRG1, FRMD4A, FRMPD1, FRRS1, FRYL, FSD1L, FUS, FXYD5, FZR1, G2E3, GAB2, GABARAPL2, GABRE, GABRP, GADD45G, GALC, GALNT1,
GAS1, GAS6, GATM, GC, GCNT2, GCNT3, GDI2, GEN1, GET3, GFM2, GFOD1, GFOD2, GFRA1, GGPS1, GHRL, GIMD1, GINS3, GINS4, GIT2, GJB4, GJD3, GKAP1, GLG1, GLI3, GLOD5,
GMCL1, GMFB, GMNN, GNB1, GNB4, GNB5, GOLGA1, GOLGA4, GOLGA7, GOLM1, GPAT4, GPBP1, GPC2, GPR137, GPR137B, GPRIN1, GPSM2, GRK5, GRK6, GRTP1, GSE1, GSR, GTF2E2, GTF2H5, GTF2IRD1,
GTF3C5, H2AX, H3-3B, HABP4, HAPLN4, HAPSTR1, HAS3, HAUS1, HAUS8, HDGF, HDIP1, HEATR5A, HEXB, HGSNAT, HILPDA, HIVEP1, HMGA1, HMGA2, HMGB1, HMGB3, HMGXB4, HNF4A, HNRNPA0, HNRNPA1, HNRNPH1,
HNRNPH3, HNRNPK, HOMER3, HOOK2, HRH1, HS3ST1, HSDL1, HSPA4L, HSPH1, HYCC1, HYLS1, IARS1, ICE1, IDO2, IFT46, IGFBP4, IGFBP7, IGSF11, IKBKB, IL18RAP, IL1R1, IL1RN, IL34, IL6R, ILDR2,
ILF2, ING1, INHBA, INO80C, INPP4B, INTS10, IPO11, IPPK, IRX5, IST1, ITFG1, ITGA1, ITGA2, ITGA6, ITGB1, ITGB4, ITPR3, ITPRIPL2, IVL, JAG1, JAG2, JAK2, JMJD1C, JMY, KANSL3,
KAT6A, KCNAB1, KCNK2, KCNN3, KCNN4, KCTD11, KCTD5, KDM1A, KDM1B, KDM4A, KDSR, KHDRBS1, KHSRP, KIAA0040, KIAA1191, KIF20B, KIF21B, KIF5C, KLF10, KLF12, KLF9, KLHDC2, KLHDC4, KLHL1, KLHL2,
KLHL34, KLHL7, KLHL8, KPNA2, KRT18, KRT23, KRT8, KRTCAP3, LAD1, LAMB1, LAMB3, LAMP1, LARP4B, LAS1L, LDLRAD4, LGALS1, LGALS2, LGALS8, LIFR, LIN9, LITAF, LMAN2L, LMNA, LONP2, LPAR2,
LPGAT1, LRATD1, LRRC55, LRRC66, LRRC75A, LRRC8B, LRRFIP1, LSM14B, LSM2, LSM6, LSP1, LSR, LTAP1, LTBP1, LUZP1, LYSMD3, LYST, MACO1, MACROH2A1, MAD1L1, MALL, MAP10, MAP1B, MAP1LC3B, MAP2K6,
MAP3K2, MAP3K20, MAP3K9, MAP4K4, MAPK11, MAPK6, MAPKAPK3, MARCKS, MARCKSL1, MARVELD2, MAST1, MAST4, MATCAP1, MCAT, MCCC2, MCM3AP, MCM7, MCM8, MCOLN1, MCPH1, MEAK7, MED10, MEGF10, MEGF9, MEI1,
MEIS2, METTL14, METTL22, METTL9, MEX3A, MEX3B, MEX3C, MFHAS1, MFSD1, MFSD6, MGAT3, MICALL1, MICALL2, MIDN, MIMS2, MLF1, MLKL, MLLT11, MMD, MMP10, MMP15, MON1A, MON1B, MORC4, MOSPD1,
MPHOSPH6, MPLKIP, MPRIP, MPZL3, MRC1, MRI1, MROH7, MRPL32, MRPS31, MRS2, MRTFA, MSH2, MSH3, MSN, MST1R, MTARC2, MTERF3, MTMR7, MTPN, MTR, MTREX, MUC1, MYCL, MYEF2, MYH10,
MYL6B, MYO1B, MYO5B, MYO5C, MYO7A, MYO9B, MYOF, MYZAP, N4BP2, NAA35, NACC1, NAE1, NARF, NAV1, NBL1, NCAM1, NCMAP, NCS1, NDC80, NDE1, NDFIP1, NDP, NDUFS4, NEIL1, NEK2,
NELL2, NET1, NEURL1B, NFAT5, NFATC3, NFE2L3, NHSL1, NIBAN2, NIN, NIPAL2, NKAIN1, NKAPL, NKX2-3, NLN, NLRC3, NME4, NOB1, NOCT, NOL7, NONO, NOPCHAP1, NOSIP, NPC1, NPHP1, NPR2,
NPRL3, NQO2, NRAS, NRBP1, NRN1, NRP2, NSA2, NSD1, NSD2, NSD3, NSUN2, NT5DC3, NTN4, NUDT21, NUP133, NUP153, NUP35, NUP93, NUPR1, NXN, OCEL1, OCLN, ODAPH, ODC1, OIP5,
OLR1, ONECUT2, ORC6, OSBPL11, OSBPL3, OSBPL5, OTUD4, PAIP1, PAK1, PAK1IP1, PALM2AKAP2, PALMD, PANX1, PAQR5, PARD3, PARP8, PARVB, PBX1, PCDH1, PCDHB14, PCM1, PCOLCE2, PDCD6, PDE4D, PDE5A,
PDE7A, PDE8B, PDGFB, PDHX, PDLIM1, PDLIM7, PDPR, PDYN, PDZD11, PEA15, PEDS1, PELI2, PELO, PFDN1, PGAP1, PGAP4, PGF, PGM2L1, PGPEP1, PHACTR4, PHF1, PHF23, PHLPP1, PIEZO1, PIF1,
PIK3C2A, PIK3R1, PIKFYVE, PIM1, PIP4K2A, PITPNC1, PITRM1, PKD1L1, PKD2, PKN1, PKN3, PLA1A, PLAA, PLAT, PLCB3, PLCE1, PLCG2, PLCH1, PLCL2, PLEK2, PLEKHA2, PLEKHG4, PLEKHO1, PLEKHO2, PLIN2,
PLIN4, PLLP, PLOD1, PLXNA2, PLXNA4, PMEPA1, PMM2, POC5, PODXL2, POGK, POLA1, POLB, POLK, POLQ, POLR2C, POLR2H, POLR3G, POP4, POU2F1, PPP1R13L, PPP1R18, PPP1R2, PPP1R26, PPP2CB, PPWD1,
PRDX2, PRDX4, PRELID1, PREP, PRIMPOL, PRKAA2, PRKCA, PRKD3, PRKDC, PRKX, PRMT7, PRODH, PROKR2, PROS1, PRP4K, PRPF3, PRR11, PRRG4, PRSS22, PRSS35, PRXL2A, PRXL2B, PRXL2C, PSD3, PSMA2,
PSMC1, PSMD10, PSMD7, PSME3IP1, PTCD2, PTCHD1, PTDSS1, PTMA, PTP4A1, PTPDC1, PTPRB, PTPRK, PTPRM, PTPRN, PTPRR, PTPRU, PXDN, QNG1, QRFP, R3HDM2, R3HDML, RAB11FIP1, RAB11FIP5, RAB21, RAB24,
RAB31, RAB38, RAB4A, RACGAP1, RAD17, RAD23A, RAD51B, RAD54L2, RALA, RALGAPB, RANBP1, RANBP10, RANGAP1, RAP1GAP2, RAPGEF5, RASA1, RASA3, RBL1, RBM15B, RBMS1, RBPJ, RBPMS, RC3H1, RCAN3, RDH10,
REEP5, REM2, RESP18, REST, RFESD, RFXANK, RGS12, RGS20, RHBDL2, RHEBL1, RIN1, RIOK1, RIPK1, RIPPLY1, RLIM, RMC1, RMDN2, RMI1, RNASE4, RNASEH2A, RNF152, RNF157, RNF170, RNF182, RNF183,
RNF19B, RNF220, RNF24, RNF34, RNF38, RNF44, RP2, RPGRIP1L, RPH3AL, RPS23, RPS6KA4, RRAD, RREB1, RSPRY1, RTKN2, RTL6, RTN4, RUFY4, RUNDC3B, RWDD2B, S100A14, SAP30, SASH1, SAXO6, SBK1,
SCAMP1, SCCPDH, SCMH1, SCOC, SDC2, SDC3, SDCBP2, SELP, SEMA3E, SEMA4A, SEMA4B, SEMA4C, SEMA4D, SEMA6B, SEMA6D, SEPTIN5, SEPTIN6, SEPTIN8, SERF1B, SERINC1, SERPIND1, SERPINE1, SESTD1, SF3B3, SFXN3,
SGIP1, SGK1, SGO1, SGO2, SGPL1, SH3BGRL2, SH3BP2, SH3GL3, SH3GLB1, SHC2, SHISA4, SHISA5, SIAH1, SIGLEC15, SIMC1, SIN3B, SIRT5, SKA1, SKA2, SKIC3, SLC10A7, SLC12A4, SLC12A7, SLC14A1, SLC15A2,
SLC17A1, SLC17A4, SLC17A5, SLC18B1, SLC1A2, SLC20A2, SLC22A15, SLC22A23, SLC25A15, SLC25A27, SLC25A37, SLC29A4, SLC35D1, SLC35E4, SLC38A6, SLC38A7, SLC43A2, SLC43A3, SLC45A3, SLC4A11, SLC52A3, SLC71A2, SLC7A6, SLC7A6OS, SLC9A2,
SLC9A5, SLCO4A1, SLF1, SMAD1, SMAD2, SMAD4, SMAD5, SMAD7, SMARCAD1, SMARCC1, SMARCE1, SMC2, SMC4, SMIM15, SMIM19, SMIM31, SMIM7, SMTN, SMURF1, SMURF2, SNAPC3, SNAPIN, SNN, SNRNP35, SNRNP48,
SNTB2, SNX11, SNX9, SOAT1, SOCS3, SOX4, SPACA6, SPATS2L, SPDL1, SPECC1, SPEF1, SPG21, SPG7, SPHK1, SPNS1, SPOP, SPP1, SPRTN, SPSB1, SPSB4, SPTLC1, SRD5A3, SREK1, SREK1IP1, SRGAP1,
SRGAP3, SRL, SS18, ST3GAL2, STAC, STARD3NL, STK4, STMN1, STOM, SUGCT, SUGP2, SUGT1, SUOX, SUSD1, SUV39H1, SWAP70, SYCE2, SYK, SYNE2, SYNPR, SYTL2, TAB1, TAF1C, TANC1, TAOK3,
TASOR, TAX1BP3, TBC1D2, TBC1D7, TBCA, TBCD, TBCE, TBKBP1, TCF7L2, TCIM, TDP2, TEAD2, TENT2, TENT4A, TERF2, TES, TEX10, TEX2, TEX30, TFDP1, TFF1, TGFA, TGFBR1, TGIF1, THNSL1,
THOC5, TIA1, TIAM2, TIMM44, TIPE1, TKFC, TLCD3A, TM2D2, TMEFF1, TMEM102, TMEM132B, TMEM138, TMEM144, TMEM161A, TMEM167A, TMEM181, TMEM183A, TMEM184C, TMEM238L, TMEM63B, TMEM79, TMEM8B, TMPO, TMTC4, TNFAIP2,
TNFRSF11A, TNKS, TNNT2, TNPO1, TNPO2, TNRC18, TNS1, TNS4, TOM1, TOM1L1, TOMM20, TPM1, TPM3, TPM4, TPMT, TPP2, TPX2, TRADD, TRAIP, TRAPPC11, TRAPPC13, TRAPPC5, TRIM13, TRIM14, TRIM27,
TRIM46, TRIM56, TRIM59, TRIP13, TRPA1, TSG101, TSPAN12, TSPAN17, TSSK4, TTC13, TUBB3, TUBB4A, TUBGCP3, TUBGCP4, TUG1, TULP4, TUSC3, TUT7, TXNDC15, TXNRD1, UACA, UBE2D1, UBE2I, UBE2QL1, UBE2S,
UBN1, UBQLN1, UFSP2, UGDH, UIMC1, ULK2, UNC13D, UNC5B, UNC5CL, UPF1, UPF3A, UPP1, UQCRFS1, URB2, USF1, USP3, USP33, USP38, UTP15, UTP4, UTS2B, VAC14, VANGL2, VDAC3, VEZT,
VIM, VMA12, VPS26A, VPS35, VPS36, VPS41, VPS4A, VPS72, VPS8, VTCN1, WASF2, WDR37, WDR41, WIPF1, WNT7A, WNT8A, WSB1, WWC2, WWP2, XIAP, XRCC4, XTBD1, YKT6, YPEL1, YPEL5,
YWHAH, ZBED3, ZBTB24, ZBTB3, ZBTB38, ZBTB39, ZBTB8A, ZC3H18, ZC4H2, ZCCHC14, ZCCHC4, ZCCHC9, ZDHHC1, ZDHHC7, ZFAND2A, ZFP57, ZFP90, ZFYVE16, ZKSCAN8, ZMYND11, ZMYND15, ZNF184, ZNF185, ZNF207, ZNF250,
ZNF260, ZNF3, ZNF319, ZNF322, ZNF326, ZNF346, ZNF48, ZNF512, ZNF518B, ZNF608, ZNF653, ZNF664, ZNF697, ZNF782, ZNF821, ZNRF1, ZSCAN12, ZSWIM4, ZSWIM6, ZSWIM8

Decreased expression (1496):
AAK1, AASS, ABCA1, ABCA9, ABCC1, ABCC3, ABCC4, ABCC6, ABCC8, ABCD1, ABCD3, ABCG2, ABHD14A, ABI2, ABLIM1, ABLIM3, ACACB, ACAD10, ACADM, ACADSB, ACE, ACER2, ACER3, ACOX2, ACP5,
ACP6, ACRBP, ACSS2, ACVR1B, ADAM12, ADAM17, ADAM33, ADAMTS1, ADAMTS12, ADAMTS14, ADAMTS15, ADAMTS7, ADAMTS9, ADAMTSL4, ADAMTSL5, ADARB1, ADGRG1, ADGRG2, ADGRG6, ADGRL2, ADGRL3, ADH7, ADHFE1, ADIPOR2, ADORA2B,
ADRA1B, ADSL, AEBP1, AEBP2, AFDN, AFM, AGBL2, AGPS, AGR2, AGT, AHCYL1, AHCYL2, AHR, AHSG, AIFM2, AIFM3, AIG1, AIM2, AK3, AKAP5, ALAS1, ALDH1L2, ALDH2, ALDH3A1, ALDH3B1,
ALDH6A1, ALDH7A1, ALG2, ALKBH3, ALPK1, ALS2CL, AMBP, AMOT, AMOTL1, AMPD3, ANGPTL2, ANK2, ANKH, ANKRD13D, ANKRD27, ANKRD34A, ANO6, ANO9, ANTXR1, ANXA6, AOX1, APBB1IP, APBB3, APELA, APH1B,
APLP2, APMAP, APOA1, APP, AQP1, ARC, ARF4, ARFGAP2, ARFIP2, ARHGAP21, ARHGAP26, ARHGAP27, ARHGAP32, ARHGAP40, ARHGAP44, ARHGEF10L, ARHGEF12, ARHGEF26, ARID5B, ARL6IP5, ARL8B, ARNT, ARPC4, ARRB1, ARRB2,
ARSG, ARSI, ASAH2, ASAP3, ASB15, ASPA, ASPH, ASRGL1, ATOH8, ATP12A, ATP1A1, ATP1B1, ATP2B4, ATP5F1C, ATP6V0A4, ATP8A1, ATP8B1, AUTS2, AXIN2, AZGP1, B4GALNT3, B4GALNT4, B4GALT4, BABAM2, BACH2,
BAG1, BAG2, BARX2, BATF, BCAT1, BCHE, BCL2L11, BCL2L13, BCL2L14, BCS1L, BEND6, BICC1, BICD1, BID, BKGD, BMP4, BMS1, BMX, BPHL, BPIFB6, BRI3BP, BRK1, BST1, BTG2, BZW2,
C11orf24, C11orf65, C12orf75, C16orf89, C19orf12, C1GALT1, C1orf116, C1orf21, C1QTNF6, C1RL, C20orf173, C2CD5, C3orf70, C3orf80, C4orf54, C5, C9orf152, CA12, CA13, CA2, CACNA1G, CACNA1H, CACNB2, CALHM2, CALML4,
CALR3, CAMK1, CAMK1D, CAMK2G, CAND2, CAPRIN2, CASKIN1, CASR, CAVIN2, CBLN3, CBR3, CBX7, CBX8, CC2D2A, CCDC149, CCDC28A, CCDC33, CCDC77, CCDC85C, CCDC88C, CCDC89, CCL27, CCN1, CCN3, CCN4,
CCND2, CCRL2, CD14, CD200, CD302, CD38, CDC14A, CDCA7L, CDHR1, CDK14, CDKL5, CDKN1B, CDON, CEBPA, CELF2, CELSR1, CELSR2, CEP68, CERCAM, CERS6, CFAP141, CFAP20DC, CFAP300, CFI, CHD4,
CHDH, CHRM4, CHST1, CHST13, CHST15, CIDEA, CINP, CKB, CLMN, CLSTN1, CLUH, CLYBL, CMBL, CNKSR3, CNNM2, CNTNAP1, COL11A2, COL16A1, COL20A1, COL27A1, COL2A1, COL4A5, COL5A1, COMP, COPS6,
COPS7A, COPZ2, COQ8A, CP, CPD, CPEB3, CPEB4, CPLX2, CPN1, CPNE3, CPNE8, CPSF3, CPT1C, CPXM1, CRACDL, CRACR2A, CREB3L1, CREB5, CREBL2, CRIM1, CROT, CRTAP, CRY2, CRYAB, CSAD,
CSDC2, CSF1, CSRP2, CTDSPL, CTHRC1, CTSF, CTSH, CTSO, CTSZ, CWH43, CYBRD1, CYP1B1, CYP27A1, CYP2S1, CYP4B1, CYTIP, DAAM2, DAPK2, DBP, DBT, DCLK1, DCP1A, DDAH1, DDB2, DDIT4L,
DDX25, DDX47, DENND11, DENND1B, DENND2A, DENND2B, DENND5B, DENND6B, DEPTOR, DERL1, DHRS3, DHTKD1, DIPK2A, DIRAS2, DIXDC1, DKK3, DLG4, DLG5, DLK2, DNAJB13, DNAJC10, DNASE1, DNM1, DNMT3A, DOCK9,
DOK2, DOK6, DOP1B, DPP4, DRC1, DTD1, DTNB, DTX1, DTX4, DUOX2, DUOXA2, DUSP16, DUSP3, EBF4, ECD, ECE1, ECH1, ECHDC2, ECI1, ECSCR, EDA, EEF2KMT, EFEMP1, EFEMP2, EFR3A,
EGLN3, EHBP1, EIF2AK4, EIF2S3, ELAPOR1, ELF3, ELK4, ELMO3, EMC2, EMC3, EME2, EMG1, EML3, EMP1, ENO2, ENOX2, ENPEP, ENPP1, ENPP2, ENSA, ENTPD5, ENTPD6, ENTREP1, EPB41, EPB41L5,
EPDR1, EPHA4, EPHA8, EPS8, EPS8L2, ERC1, ERGIC2, ERICH2, ERICH3, ERLEC1, ERMP1, ESPN, ESYT1, ESYT2, ETFB, ETFBKMT, ETFRF1, ETNK1, ETS2, ETV1, ETV5, ETV6, EXD1, EXOC3L4, EXPH5,
EXT2, EXTL2, FADS6, FAM13A, FAM171B, FAM185A, FAM20A, FAM20B, FAM20C, FAM234B, FAM3C, FANCM, FAR1, FAR2, FARP2, FBH1, FBXL20, FBXO3, FBXO32, FBXO33, FBXO34, FCHSD2, FERMT2, FETUB, FFAR4,
FGA, FGB, FGF1, FGF7, FGFBP1, FGFR2, FGGY, FH, FHIP1A, FKBP11, FKBP4, FKBP9, FLNC, FLRT3, FLT1, FLVCR2, FN3K, FNBP1, FNDC3B, FOCAD, FOSL2, FOXC1, FOXO1, FOXP1, FOXRED1,
FRK, FRMD4B, FRMD6, FRMD7, FRS2, FSD1, FST, FSTL5, FUT2, FUZ, FYN, FZD4, FZD5, FZD7, FZD9, G6PC3, GAA, GABARAPL1, GABBR1, GALK2, GALM, GALT, GANC, GAREM1, GARNL3,
GATD3, GBE1, GCK, GCLC, GCNT1, GCNT4, GDF7, GFPT1, GFRA2, GFRA4, GGCX, GJB1, GLI4, GLP2R, GLT1D1, GLUL, GMDS, GNAI1, GNB3, GNG10, GNG2, GNGT1, GNPTAB, GOLIM4, GOLT1B,
GPD2, GPHN, GPM6B, GPR146, GPR155, GPR162, GPR173, GPR176, GPRC5B, GPRC5C, GPRIN2, GPRIN3, GREB1L, GRIK4, GRIN2D, GRIN3A, GRIP1, GSAP, GSDMD, GSS, GSTZ1, GTF3A, GUSB, GXYLT2, H1-0,
HABP2, HACD4, HADH, HAO1, HAPLN1, HCN2, HDAC11, HDAC8, HDHD5, HDLBP, HEBP1, HECTD2, HECW2, HEG1, HERC3, HERC6, HERPUD1, HGFAC, HHAT, HHEX, HIBADH, HIF3A, HIP1, HIPK3, HIVEP2,
HLCS, HMGCS2, HP, HPSE, HPX, HR, HS2ST1, HSD17B10, HSD17B14, HSD17B8, HSPA12B, HSPA5, HSPB1, HSPB6, HSPG2, HTRA1, HTRA2, HTRA3, HYDIN, HYKK, HYOU1, ICA1, ICAM1, ICOSLG, ID2,
ID3, IDE, IDH3B, IDS, IFIH1, IFIT2, IFNAR1, IFNGR2, IFT122, IFT80, IGDCC4, IGF1, IGF2BP2, IGF2BP3, IGF2R, IGFBP2, IGFBP5, IGSF10, IKBKE, IL10RB, IL11RA, IL12A, IL15RA, IL1RAP, IL27RA,
IL33, IL6ST, IMMP2L, IMPDH2, INPP1, INTS13, IPO8, IQCK, IQGAP2, IRAG2, IRAK1, IRAK1BP1, IRAK2, IRF1, IRF7, IRF9, ISLR, ISY1, ITGA10, ITGA2B, ITGA7, ITGAX, ITGB3, ITGB5, ITGB6,
ITGB7, ITGB8, ITIH2, ITIH4, ITIH5, ITIH6, ITPKB, ITPR1, ITPR2, ITPRID2, JADE1, JAK1, JAM3, JMJD4, JMJD8, KAT2B, KAZN, KBTBD11, KCNAB2, KCNE3, KCNH1, KCNJ11, KCNK1, KCNK5, KCNT1,
KCTD14, KCTD17, KDM5A, KHK, KIAA1671, KIF12, KIF13B, KIF16B, KIF21A, KIF6, KITLG, KLF15, KLHDC7A, KLHDC8A, KLHDC8B, KLHL38, KLHL42, KLHL5, KLHL9, KNG1, KNOP1, KSR1, KYAT3, L2HGDH, LACC1,
LACTB2, LAMA4, LAMC1, LANCL1, LAPTM4B, LARGE2, LARP1B, LAYN, LCN2, LFNG, LGI2, LGI3, LHFPL1, LHX9, LIMD1, LINGO3, LMAN1, LMO3, LMO7, LMTK3, LNPEP, LOXL3, LOXL4, LPAR1, LPCAT3,
LPL, LPP, LRATD2, LRBA, LRCH1, LRIG1, LRP6, LRPAP1, LRRC8E, LRRIQ3, LRTM2, LTA, LTB, LTBP3, LTBR, LURAP1, LURAP1L, LY6D, LY6E, LY75, LY9, LZTS3, M6PR, MAB21L3, MACC1,
MADD, MAF, MAGI3, MAL2, MAMLD1, MAN1A1, MAN1C1, MAN2A1, MAN2A2, MANSC1, MAOB, MAP2, MAP3K12, MAP3K15, MAP7, MAPK8IP1, MAPRE2, MARCHF3, MARCHF6, MARCHF8, MARVELD1, MASP1, MATK, MATN2, MATN3,
MBD5, MBNL1, MBNL2, MBOAT2, MBOAT7, MBTD1, MCCC1, MCFD2, MCOLN2, MDH1, MECOM, MED12L, MEDAG, MEOX2, MERTK, MESD, MGST1, MIA3, MICAL3, MID2, MINDY1, MINDY2, MISP3, MKRN2, MKS1,
MLF2, MLH1, MLXIPL, MMAB, MOB3B, MOCS1, MOGS, MOSPD2, MPP2, MPP3, MPP7, MPPE1, MPZL1, MROH6, MRPL13, MRPL49, MRPL50, MRPS35, MSH6, MSI1, MSRB3, MTAP, MTHFD1, MTMR1, MTO1,
MTRES1, MTSS1, MTTP, MUC4, MUC5B, MXD4, MXRA7, MXRA8, MYADM, MYBPHL, MYL9, MYLIP, MYO18A, MYO1E, MYO1H, MYOM1, NAALADL2, NABP1, NACC2, NADK2, NANOG, NAV3, NAXE, NBEA, NCALD,
NCEH1, NCKAP5, NCOA3, NDRG1, NDRG3, NDUFA10, NDUFA9, NECAB3, NECAP1, NECTIN3, NEDD4, NEDD4L, NEIL2, NEK6, NES, NEU2, NEURL1, NF1, NFKB1, NFKBIZ, NFS1, NGEF, NHERF1, NHSL2, NID1,
NID2, NIPSNAP2, NIT2, NKAIN4, NLGN2, NOC2L, NOD1, NOS2, NOTCH1, NOTCH3, NOX1, NOXA1, NOXO1, NPNT, NPY4R, NR1H4, NR1I2, NR2F1, NR3C1, NR3C2, NR4A2, NR6A1, NRBP2, NREP, NRIP2,
NRP1, NSMAF, NSMF, NSUN4, NSUN7, NUAK1, NUDT19, NUDT4, NUDT5, NUP155, NUP210, OAZ2, OBSL1, OCRL, OGT, OPHN1, OPLAH, OSBPL6, OTOGL, OTUD1, OVGP1, OXCT1, OXNAD1, OXSR1, P3H2,
P3H3, P4HA3, PABPC1, PABPC5, PACSIN3, PAFAH2, PAIP2B, PAK3, PALD1, PALM3, PAN2, PAPLN, PAPSS2, PARM1, PARP14, PARVA, PAX9, PCCB, PCDH18, PCDHGC5, PCMTD2, PCOLCE, PCSK6, PCSK9, PDCD4,
PDE3B, PDE4B, PDE6A, PDGFD, PDK2, PDK4, PDLIM4, PDLIM5, PDZK1IP1, PELI1, PENK, PER2, PEX26, PEX5, PFKFB2, PFKP, PFN2, PGAP2, PGAP3, PGC, PGCKA1, PGRMC2, PHB2, PHC3, PHF21A,
PHF8, PHKA2, PHYKPL, PI4KA, PIGB, PIK3AP1, PIK3C2B, PIK3C2G, PIK3IP1, PIM2, PIPOX, PIR, PITPNM3, PKDCC, PKHD1, PKHD1L1, PKP2, PKP4, PLA2G1B, PLA2G7, PLA2R1, PLAG1, PLAGL1, PLAU, PLCB1,
PLCB4, PLD6, PLEKHA4, PLEKHA6, PLEKHG6, PLEKHH2, PLEKHS1, PLSCR2, PLTP, PLXNA3, PLXND1, PMP22, PMPCA, PNCK, PNKD, PNPLA7, PNPO, PNRC1, PODXL, POFUT1, POGLUT1, POLM, POLR1A, POLR1B, POMT1,
POMT2, PON3, POU2AF3, POU3F2, POU4F2, PPARGC1A, PPARGC1B, PPFIBP1, PPFIBP2, PPIF, PPM1F, PPM1K, PPOX, PPP1R1B, PPP1R3B, PPP1R3C, PPP2R1B, PPP2R2B, PPP2R5A, PPP4R4, PRDX3, PRELID2, PRELID3A, PRELP, PRKAB1,
PRKAG3, PRKAR1B, PRKCI, PRODH2, PROKR1, PROM1, PROSER2, PRPS2, PRR36, PRR5L, PRRC2C, PRRT2, PRSS12, PRSS23, PRTG, PRUNE2, PSMB8, PTGER4, PTGES2, PTGS1, PTK2, PTPN13, PTPN14, PTPN2, PTPN21,
PTPN3, PTPN7, PTPRJ, PTPRS, PXK, PYGB, PYGL, PYGM, PYROXD2, QSOX1, RAB15, RAB19, RAB26, RAB27A, RAB36, RAB3B, RAB3GAP1, RAB6B, RABGAP1L, RABL6, RAD52, RAD9B, RAF1, RALGPS2, RAMP1,
RAMP3, RAPGEFL1, RARB, RASA4, RASAL1, RASGEF1B, RASGRF1, RASIP1, RASSF10, RASSF3, RBM43, RBM47, RBP1, RBP4, RDM1, REL, RETREG1, RETSAT, REV3L, RFX2, RFX5, RFX7, RGS16, RGS17, RGS2,
RGS3, RGS4, RHBDD2, RHNO1, RHOJ, RIDA, RIGI, RIN2, RIPOR3, RIPPLY3, RND3, RNF141, RNF149, RNF150, RNF227, RORC, RPL32, RPL4, RPN1, RPS6KL1, RRAGD, RRBP1, RTL5, RTN3, RTP4,
RUBCNL, RYK, S100B, SAAL1, SAMD4A, SAMHD1, SARDH, SAV1, SBSN, SCARA5, SCML2, SCML4, SCN11A, SCN5A, SCNN1A, SCPEP1, SDC4, SDCBP, SDR42E1, SEC14L1, SEC23IP, SEL1L, SELENOP, SEMA3A, SEMA3C,
SEMA3F, SEMA4G, SEMA6A, SERINC5, SERPINA10, SERPINA9, SERPINB12, SERPINF2, SERPINH1, SERTAD2, SERTAD4, SESN1, SESN3, SETD5, SETD7, SFI1, SFTPD, SGMS1, SGMS2, SGPP2, SGSH, SGSM2, SH2D4A, SH2D6, SH3RF2,
SH3TC2, SHANK2, SHH, SHISA2, SHQ1, SHROOM2, SIDT2, SIK2, SIL1, SIPA1L1, SIRT3, SIX4, SLC11A2, SLC16A1, SLC16A6, SLC17A9, SLC19A1, SLC1A5, SLC20A1, SLC22A6, SLC25A12, SLC25A23, SLC25A39, SLC26A1, SLC26A11,
SLC26A2, SLC33A1, SLC35F5, SLC37A3, SLC38A3, SLC39A8, SLC41A2, SLC44A3, SLC49A4, SLC4A3, SLC6A4, SLC6A8, SLC7A2, SLC7A3, SLC9A9, SLC9B2, SLCO2A1, SLCO3A1, SLMAP, SMARCA1, SMCO4, SMIM1, SMPDL3B, SMYD2, SMYD3,
SNAP25, SNORC, SNX21, SOD2, SORBS3, SORCS2, SORL1, SORT1, SOWAHB, SOX11, SOX12, SPARC, SPART, SPINK4, SPINT1, SPINT2, SPOCK2, SPRY1, SPRY2, SPTB, SPTSSA, SPTSSB, SQOR, SRA1, SRPK2,
SRPRA, SRRM2, SRXN1, SSPN, ST3GAL1, ST3GAL3, ST3GAL5, ST6GALNAC2, ST6GALNAC4, ST6GALNAC6, STAC2, STARD13, STARD7, STAT5A, STC2, STEAP4, STIM1, STK10, STK39, STON2, STOX2, STRA6, STT3A, STT3B, STX11,
STX17, STXBP6, SUCLG1, SUCLG2, SULF1, SULF2, SULT1A1, SUMF1, SUSD6, SV2A, SYNGAP1, SYNGR2, SYNGR3, SYNM, SYNPO, SYT12, SYT13, SYT16, TACC1, TAFAZZIN, TAMM41, TAP1, TAP2, TATDN2, TBC1D2B,
TBC1D4, TBC1D9, TBCCD1, TBCEL, TBL1XR1, TCEA2, TCEAL8, TCF7, TCIRG1, TCP11L2, TEAD4, TECTB, TENM1, TENM4, TENT5A, TFR2, TGFB2, TGFB3, TGFBR2, TGFBRAP1, TGM2, THEM5, THEM6, THRB, THSD4,
TIMP3, TJP1, TLCD1, TLCD2, TLCD5, TLE2, TLE6, TLR1, TLR2, TLR3, TLR5, TM7SF3, TM9SF4, TMBIM4, TMC5, TMEFF2, TMEM123, TMEM135, TMEM176A, TMEM191C, TMEM212, TMEM245, TMEM25, TMEM38B, TMEM44,
TMEM62, TMEM64, TMIE, TMX2, TMX4, TNC, TNFAIP1, TNFRSF11B, TNFRSF1A, TNFRSF9, TNFSF12, TNFSF13, TNFSF15, TNS2, TNS3, TOB2, TOP1MT, TOR1B, TP63, TPD52, TPRG1, TPST1, TRAF3IP2, TRAF5, TRAM1L1,
TRH, TRIB1, TRIB2, TRIM2, TRIM21, TRIM24, TRIM3, TRIM32, TRIM55, TRIM71, TRIM72, TRPM2, TRPM4, TRPS1, TRPV3, TSEN2, TSHZ2, TSPAN11, TSPAN13, TSPAN5, TTC39A, TTC7A, TTLL10, TTLL3, TTN,
TTR, TUBA8, TUBB1, TUFM, TULP2, TULP3, TWIST1, TXN2, TXNDC16, TXNRD3, TYW3, UBE2H, UBL3, UBR3, UBXN11, UGP2, UNC13A, UNG, UPK1B, UPK3B, USF3, USP18, USP46, USP48, USP49,
UVSSA, VAMP1, VAV2, VAV3, VHL, VNN1, VPS13A, VPS13B, VWA3B, VWA8, WASF1, WBP11, WFDC3, WIF1, WNK1, WNK4, WNT10A, WNT10B, WNT4, WNT5A, WNT5B, WNT6, XAF1, XK, XPO7,
XRCC6, XXYLT1, YBX3, YIPF6, YPEL2, YPEL4, ZCCHC24, ZDBF2, ZFHX4, ZHX1, ZIC5, ZNF239, ZNF365, ZNF384, ZNF445, ZNF618, ZNF652, ZNF667, ZNRF2, ZSCAN18, ZWINT

Set: GSE120370_0_v_3_thrombin_mouse
kpc par1 ko8 control strain c57bl/6 kras g12d trp53 r172h elas creer f2r ko 24h vehicle pancreatic ductal adenocarcinoma cell line vs kpc thrombin strain c57bl/6 kras g12d trp53 r172h elas creer 24h 1u/ml pancreatic ductal adenocarcinoma cell line (RummaGEO, )
Study: GSE120370
Link: https://rummageo.com/term-search?q=GSE120370
